Gene set: Huperzine-A
Species: Homo sapiens
Database: Enrichr library LINCS L1000 Chem Pert Consensus Sigs
Set type: genes differentially expressed after treatment with a drug or compound
Resource: https://maayanlab.cloud/sigcom-lincs/#/Download

Up-regulated or higher (248):
SCG2 HOXB7 GPX1 OXA1L PGD CPB1 PIMREG SEC23B PDSS1 BUB1 SDHD PEG3 COA4 FSD1 NAE1 CLCA4 PTPRM DCPH1 MRPL3 GREB1 CEACAM1 NUSAP1 SHCBP1 GTF2A2 THOC7
THY1 ENOPH1 ZFP36L2 CYFIP1 NRCAM CHGB CEP55 SPTSSA ID3 SPINK5 GRK5 LEF1 TPX2 SNRPB CDK6 PIGB AKR1B10 COQ2 MCM10 ALCAM LAMA4 CYB5A JAG1 CRIM1 SNRK
MAL YWHAE LSM1 MRPL33 TPRKB LAMB1 F13A1 PTTG1 AGT PBK TMEM123 ZWINT CHST15 GINS2 SNAP25 AREG MDFIC PPA2 MTERF3 AHR SFRP1 PCNA VSNL1 SFXN1 FAM171A1
GINS1 E2F5 FAR2 NARS2 TUBB6 RGCC CD69 MKKS TBC1D4 TKT PSMD10 CDC20 SPON1 CDK1 CD200 AURKB PLAC8 NR3C1 MYOF HHEX MID1IP1 SRGN CDC25B PCLAF STOM
TYMS HOPX FASTKD5 PRNP NETO2 PHLDA2 DTX4 COL15A1 TBC1D9 SLC2A3 RRM2 HMGCS2 KCNJ2 IL1R2 TMEM176B CA2 CDKN3 EHBP1 SERPINB9 TMX4 NRGN UBR7 HSD11B2 TBC1D9B NDUFV2
SPRR3 TPM4 SOX11 RBM23 USP3 TMEM14B BTBD3 APEX1 ATP8A1 ELP5 SETBP1 TRIM16 PDE4B DHDDS NRP1 TBX2 HBB STMN2 SUMO3 GPA33 CIAPIN1 LTB PAFAH1B1 ASAP1 PRPF4
CD93 ATP6V1A ALDH1A1 TNNT1 IFI16 YWHAH LSM5 NID1 APMAP TNS3 SETD2 SRP72 GMFG KRT13 PAK1 KIF1B TOP2B EDN3 RREB1 PTPRE ENPP2 S1PR1 PPID STMN4 HPRT1
ARHGEF3 CA4 OLFML2A HEATR1 SCD5 MED24 FAM216A MMP12 CLK4 DOCK10 NCAPH CHSY1 PADI2 CRYBG1 RBBP8 HPGD RNF7 DHRS2 CRNN HMGB2 ERMP1 HLA-DMB SPP1 DERL2 TACSTD2
MTMR1 EML4 FGFBP1 PRAME RAB33A EMP1 TMEM230 CAMK2N1 RNF138 NEFM PTPRG FGF9 KCNJ15 PLXNC1 GRIA2 SNCAIP METRN RAP1GDS1 SLC12A8 PPP2R5A CYP27B1 CHD7 MRPL35 MAD2L1 PPARG
TRH VCL S100A8 TMEM176A MRPL13 PTGDS MBOAT7 RAB2A HLTF LY96 TOP2A TGFBR2 CKS2 S100A7 MCM6 CA12 NEK2 EMX2 THAP12 TCIM TIMM9 PBX1 HLX

Down-regulated or lower (249):
ACAN ACVR1 ADIRF ADRM1 AGR2 AHNAK2 ALDH1A3 ALOX15B ANGPTL4 AP2M1 APOL1 AQP9 ARG1 ARG2 ARHGAP29 ATF3 ATIC ATP9A AZU1 BAD BAG3 BAHCC1 BAIAP2 BARD1 BBX
BCL2L1 BTG1 C5AR1 C7 CAST CCPG1 CD163 CD36 CFB CFH CHL1 CHRDL1 CHST2 CITED2 CLC CLDN3 CLGN CNN3 CNPY3 COL2A1 COL9A2 COL9A3 COMP CPVL CREBL2
CSNK1E CTH CTNNBL1 CXCL2 CXCL3 CYFIP2 DDAH1 DDIT4 DKK1 DNAJB2 DNAJC12 DPT ELOVL4 ENPP1 ENPP4 ETV5 FABP4 FAM114A1 FAM13B FASN FERMT2 FGFR3 FOXC1 G0S2 GADD45A
GADD45B GCHFR GFOD1 GNA15 GNMT GPM6A GPS1 GPX3 GRN GSAP GSTA1 GSTT1 GUCY1A1 HAPLN1 HERC6 HGS HMGA1 HMGCS1 HMGN5 HMOX1 HOXA5 HOXC10 HSPA8 HSPB8 IFI27
IFI6 IKZF1 IL1RAP IL6 IL7R INHBA INSIG1 IRF7 ITGB4 ITPR3 KIF13B KLF5 KLHL21 KLHL9 KLK5 LAMA5 LAMB3 LAMP1 LCN2 LIMCH1 LMO3 LRP1B LRRC15 LSS LYN
LYPD1 MAFB MAFF MCOLN1 ME1 MED15 MFAP3L MLF1 MLLT11 MMP1 MMP10 MNAT1 MPHOSPH8 MSMB MT1M MT1X NELL2 NKX3-1 NOTCH2NLA NPEPL1 NPIPB3 NPTX2 NPY1R NSUN5 NUAK1
NXF3 P4HA1 PCDH9 PCOLCE2 PCSK1N PDGFA PDGFC PDZD2 PKP1 PLBD1 PNRC1 PPM1H PPOX PPP1R15A PPP1R3C PRG2 PRKCZ PRSS21 PRUNE2 PTHLH PTP4A2 PTPRK PXDC1 RAP2A RBP4
RETREG3 RFNG RIPOR2 ROBO1 RPA3 RRAD RRAGD RUNX1 SAMD4A SAT1 SC5D SCGB1A1 SCRG1 SCUBE2 SDC4 SELENOP SERPINA5 SERPINI1 SIGLEC1 SIRT3 SKAP2 SLC1A1 SLC25A1 SLC26A2 SLC3A2
SLC44A4 SLC75A1 SMARCA1 SMS SNX7 SOX9 SPART SPINT1 SPOCK1 SPRED2 SPRY2 SPRY4 SSBP2 STAG2 STK10 STK26 STUB1 SUSD5 SYBU TACC2 TCEAL9 TEX10 THBS4 TIMM22 TIMP1
TM7SF2 TMC5 TMEM100 TMT1A TPBG TSC22D1 TXNIP UAP1 UTP14A VASP VAT1 VEGFA VNN1 WBP2 WIF1 WWP2 XYLT1 YIPF6 YTHDF1 ZBTB20 ZCCHC24 ZGPAT ZIC1 ZNF91
